CISD2
Homo sapiens, Harmonizome dataset LINCS L1000 CMAP CRISPR Knockout Consensus Signatures

CDGSH iron sulfur domain 2. The protein encoded by this gene is a zinc finger protein that localizes to the endoplasmic reticulum. The encoded protein binds an iron/sulfur cluster and may be involved in calcium homeostasis. Defects in this gene are a cause of Wolfram syndrome 2. [provided by RefSeq, Mar 2011] (NCBI Entrez Gene Database, 493856)

Link: https://ncbi.nlm.nih.gov/gene/493856
Set type: gene perturbation
Association: gene-gene associations by differential expression of gene A following perturbation of gene B
Measurement: gene expression by L1000 assay

Increased expression (249):
DNAJA3, GJA1, RNASE1, CD320, S100A9, PCK1, SERPINB2, CXCL14, S100A8, CNN3, SCGB1D2, KLK5, GATM, PSMD10, CXCL10, KLK7, JCHAIN, SLC16A1, HOPX, BBOX1, CXCL11, CA12, RGS1, VCAM1, SRGN,
TPSAB1, BMI1, SAMSN1, LRRC17, GNAI1, GUCY1B1, TEX30, ARG1, CENPU, CD69, H1-2, FCGR2A, KRT6B, EMX2, S100A2, KLK6, CAV1, RGS2, S100A12, FCGR2B, CHN1, KIF20A, ELOVL5, CHI3L1, NETO2,
TYROBP, GGH, FGFR1, RAPSN, WT1, MEIS1, KRT14, PTK2B, FCER1G, MKNK1, KLK8, RNASE6, RIDA, GINS1, APOBEC3G, ALDH7A1, CST6, FASN, CLDND1, BCHE, CALML3, PDCD10, CALML5, HLTF, HPSE,
ECHDC3, TPST2, EVI2A, CDKN3, CLEC2B, MRPL42, TXLNA, POLE2, SAR1B, RRM2, GLO1, SMYD3, CYB5A, CST7, SRC, SCN3A, MAT2B, RNF167, TMEM14B, TCEAL9, LYPD1, CASP1, CD36, NOTCH1, FGFR3,
PDLIM1, CTSG, RIN2, DYNLT1, DSC1, SH3BGRL, H2AC6, LST1, RACGAP1, TMEM106C, PECR, FBXO9, KRT6A, CTSV, TDO2, ERGIC2, MPC2, CRYL1, BEX1, ADIRF, KIF18B, COMMD3, RPS5, MRPL13, GRIA2,
PRUNE1, SPRR1B, REXO2, CDK1, TNFSF10, IL18RAP, TDP2, SPDL1, FABP5, GTF2A2, CDC42EP3, HBB, ABHD6, CPB1, HMGB3, KRT17, RPA3, SERPINI1, PLEK, NVL, IVNS1ABP, SLC3A1, PAM16, LPAR1, CHMP5,
AKR7A2, MAD2L1, SDHC, HPGD, ACADM, SKP1, CCNA2, H2AC8, MYO1C, PIK3CA, CLEC5A, RBX1, MNDA, FCGR3B, THY1, COMMD10, RBBP8, RIT1, OGT, ECI2, ALOX5AP, TMEM106B, MAPK1, APOM, LY6E,
RCHY1, CALD1, HMGB2, XIC, CDSN, PRIM1, RFC3, DLEU1, EXOSC4, KRT5, MARCHF7, LCP2, H2BC5, WDR12, LORICRIN, GZMA, HILPDA, HOXB2, NDUFB6, BIN2, TMX1, AMMECR1, AKR7A3, DUSP11, ARHGAP29,
GUCY1A1, PKP1, TMEM45A, MMP11, QDPR, LPAR6, RALB, HPF1, STXBP2, SERPINA6, LSM2, NRGN, SCFD1, ITGB3BP, H2BC9, NOL11, NUSAP1, ENPP4, PTN, CCNC, TLE4, NMU, PDGFC, DLG1, CFI,
CD46, NOC3L, SNX10, SCGB2A2, UCHL1, RASA1, NEK7, CDKN2A, MS4A3, NUP107, LCE2B, ID4, TACSTD2, FMR1, HMMR, BPHL, GNG10, WASF1, LBR, AMACR, PEX2, PEX3, APOC2, CRCT1

Decreased expression (247):
NCOA3, CDKN1A, CXCL8, AKR1C2, ALDH1A1, WDR7, MVP, FHL1, COQ8A, TNNC1, ABCC3, ACTA2, MYH11, CREB3L1, SLC12A2, TNIP1, GPX2, STC1, BTG2, CYP1B1, INSR, NUDT9, BMP4, KYNU, AKR1C1,
IL1R1, SYNM, CEACAM5, CCN2, FOXO1, TNFAIP3, MYBPC1, LIPG, BPIFA1, HSPA1A, TPM2, MBOAT7, CTSZ, MFAP5, BMP2, DKK1, PROM1, THBS4, POU2AF1, AKAP12, TSPAN4, CFD, EGR2, ACTG2, CXCL12,
LGALS4, MYL1, CYP4B1, EEF1A2, DES, PTGS2, PPFIBP2, IL6, DBN1, MB, SRPX, ACTA1, PLA2G2A, NBEA, LIMCH1, TCL1A, MKNK2, NFATC1, ATP2A3, PALLD, NKX3-1, CES1, KLHL41, ABHD2, FBLN5,
SLIT2, MYL2, TFF1, OLFM4, CH25H, ADO, AKR1B1, LTBP2, TCIM, GMDS, CLU, TWF2, P2RX5, AGR2, KRT19, MUC5B, MLXIP, CNN1, SLC67A1, MBD2, GRK5, GCNT3, BHLHE41, FLII, KRT7,
MMP3, AKR1B10, NR4A2, ANXA2P2, BLNK, HSPA8, BCAS1, SORL1, ACKR3, LXN, TAGLN, SFRP1, STEAP3, GOLGA8A, CSRP3, AOX1, EPRS1, RAB11FIP1, HMOX1, POLR2I, LPP, NQO1, TBC1D1, ADGRE5, VWF,
SLC18A1, BIK, IKBKE, NT5E, CYB5R2, UCP2, TGM2, SGK1, PLN, TPM3, RABEP2, POLDIP2, PLXNB2, AHCYL2, KLF6, INHBA, HSPH1, EPCAM, TTN, TCN1, STATH, BAG3, GSN, PCSK5, NFASC,
MAMLD1, MAGEA3, CHGB, MUC5AC, FABP7, DUOX2, RABAC1, FAM114A1, STK39, LRP4, ACTC1, MGP, ARL14, CTSL, MRC2, TMCC1, DNAJB2, MYOT, ENTPD4, ISG20, PHYH, CUX1, EPB41L3, SDC4, CD55,
XYLT1, MIR22HG, GABRP, ARPC1B, NKX2-1, STS, DHRS2, NR3C2, TNNC2, LDB3, MT1X, TFPI, MAPRE2, PABPC3, NELL2, DPP3, C7, MYL6B, KLF5, RAP1GAP2, GALNT12, LAMA2, MT1HL1, KRT18, DEPTOR,
COG7, HBEGF, ETS1, GOT1, POSTN, KCNJ16, COL16A1, CYRIA, MYO5C, BAX, MAGEA12, CFH, PLLP, PDLIM5, EIF6, ASS1, RUNX1, ADAMTSL3, MT1H, SEPTIN9, SEMA3C, EEIG1, FOSB, RTN2, ABHD4,
CEMIP, RUFY2, TGFBR2, BTG1, GSTT1, RRAGD, ALDH3B1, ATP8B1, SCGB1A1, IGFBP6, TENT5A, SLC43A3, ATP2A2, TMT1A, IFRD2, CXCL1, SLC26A4, FN1, TNNI1, ZMAT3, DTX4, F3
